Organism: Homo sapiens
Source: Harmonizome dataset NIBR DRUG-seq U2OS MoA Box Gene Expression Profiles
Set type: drug perturbation
Association: gene-drug perturbation associations by differential expression of gene following drug perturbation
Measurement: gene expression by RNA-seq

Increased expression (6):
- RPL32 (ribosomal protein L32)
- MTHFD1 (methylenetetrahydrofolate dehydrogenase, cyclohydrolase and formyltetrahydrofolate synthetase 1)
- RPL37 (ribosomal protein L37)
- EIF3B (eukaryotic translation initiation factor 3 subunit B)
- PPDPF (pancreatic progenitor cell differentiation and proliferation factor)
- MRPL52 (mitochondrial ribosomal protein L52)

Decreased expression (3):
ORMDL2, PIGC, PPCS

Set: AF-60-GR11_1uM
Dose=1uM, 4-(4-Benzylphenylamino)-6-(2-morpholinoethylamino)-1,7-naphthyridine-3-carbonitrile, Tpl-2/Cot (MAP3K8) Kinase Inhibitors targeting MAP3K8 (Novartis, 11496376)
Link: https://pubchem.ncbi.nlm.nih.gov/compound/11496376
